# ANKK1

Organism: Homo sapiens
Source: Harmonizome dataset LINCS L1000 CMAP CRISPR Knockout Consensus Signatures
Set type: gene perturbation
Association: gene-gene associations by differential expression of gene A following perturbation of gene B
Measurement: gene expression by L1000 assay

Increased expression (249):
TXNDC9, CD320, SYBU, PDGFRL, DHCR24, NEFH, ENPP1, SFRP4, CLU, PCNA, CXCL14, SLC38A1, COMP, SCG5, AEBP1, GCH1, CEP15, CACNA2D2, G3BP1, STEAP3, BGN, THBS1, TAGLN, APMAP, PBX3,
CXCL12, HMGB3, PCCB, CD38, CALCA, QDPR, UGDH, TARDBP, SPRED2, ID1, CHI3L1, RFC5, CLGN, VLDLR, DACT1, CLIC3, PCSK1, TSPYL5, CFH, FABP1, ASCL1, ATP8A1, IGFBP5, LMO3, PTPRD,
FASN, CAMKK2, MGAT2, CBS, GLS, ZMIZ1, UCHL1, NEFM, NPM3, COL16A1, BEX1, FGL1, SLC39A14, AGPAT5, PRUNE2, RERE, TDO2, HMGB1, PLS3, PPP2R5E, MAP7, CDC20, DHCR7, FGG, ARHGAP22,
LTBP2, BASP1, SDC1, CRP, TMEM45A, PUS7, TENM1, KIF1A, GPX2, LPCAT1, CELF2, CDC42EP3, ARHGEF10, TBC1D16, NAV2, IPO9, NCAM1, PRKCZ, DCXR, CYFIP2, NFASC, GALNT10, SPOCK1, COL11A1, LYN,
NELL2, BNC2, STK26, CCL5, UAP1, GPNMB, ABCB1, LOX, TAF5, MBL2, VSNL1, PAK1IP1, MLH1, C1R, ABLIM1, SEH1L, AZGP1, SNAP25, SEMA3C, MICU2, ALDH1A1, SLC16A2, ERLIN2, RLIG1, ICMT,
EIF1AY, GATA6, CYP1B1, IFRD2, TG, TUBA4A, C2CD5, EFEMP1, ELN, STMN2, SRM, CXCL9, ZDHHC13, PARM1, NAT1, PCSK2, TARP, BNIP3, L1TD1, SNAP91, PTPRN2, KCNS3, PDGFD, PCP4, MSMO1,
TFF3, MTHFD1, CYP2A6, ALCAM, TUBB4B, KCNJ16, MTARC1, SERPINE2, ZNF544, C9, TFR2, RRBP1, KCNE4, WWP1, SLC25A13, SFRP1, ZBTB16, DIO1, RAB21, SV2A, DDIT3, SLC46A3, SLC75A1, XYLT1, TMEM131,
FZD1, INA, LRIG1, LBH, EREG, CDO1, GINS1, MEN1, NNMT, PIN1, UBL3, PIPOX, BUB3, CPE, RARRES2, RTN3, GBE1, CYP39A1, PLOD2, ALB, F3, SLC38A10, CRISP3, CYP51A1, SQLE,
RNPS1, KRAS, BTF3P11, LIPG, ABCA3, GTF3A, TENM4, GLDC, RGS4, SLC7A1, INSM1, GSAP, CPNE3, AKAP8, LIPT1, SLC22A1, HACL2, CORO2B, SLC35D1, CALB1, BACE2, UGP2, IL1R1, PTP4A2, SLC27A2,
TSLIG3A, NEBL, MPZL1, HSD17B12, GAS1, TUBB3, MLEC, C5, ISL1, SOD3, CHCHD7, NUCKS1, POLE2, EPHB2, CTPS1, VPREB3, ADCY9, P2RX5, SAA4, SNTB2, TRIM22, ARG1, CDH2, FLJ22184

Decreased expression (249):
CA2, S100A10, ITGA6, MSX1, GNAS, SCGB2A1, MAGEA3, CRIP1, PRAME, TACSTD2, GABRP, CX3CL1, CAMK2N1, NID1, KRT17, CD200, MMP7, AREG, IFI27, COL15A1, EIF2S3, LSM5, ANO1, GRB7, TNFAIP2,
DEFB1, HSPA1A, EGR1, HOXB7, TFAP2C, GCNT3, HEY1, IL6ST, AGR2, LGALS2, ATF3, SRC, ATG3, SOX9, ZBTB35, KLF4, LGALS1, XIC, ERBIN, EMP1, TNFSF10, CORO1C, EGR2, KCTD12, EZR,
SERPINB5, LAMB3, CSTB, PRKCB, TSC22D1, SET, ENPP2, SERPINB2, PMAIP1, MAGEA12, MCL1, DLD, SPON1, NELL1, RGS10, SERPINB9, CD99, UPK1B, FOXF1, ABCG1, ATXN1, FLNA, INAVA, RUNX3, COL4A2,
H2BC5, LAMC2, CDC42, ELF3, DKK1, COL6A1, CRK, HOXB6, CST1, ITPRID2, ATP5PF, IFI16, TNIP1, ABCG2, GTF2H2B, TPPP3, MYRF, GUSBP3, PNMA1, RAMP1, IRF8, MAGEB2, KLF6, SERPINB1, MMP11,
CASP8, MAGEA1, AMIGO2, ARMCX3, RBM47, F13A1, SCGB1D2, FKBP4, CD36, PRNP, ARNT2, MVP, PIGP, ADAM10, RBMS1, PODXL, GARS1, FZD7, PLAU, APOBEC3B, CTSV, KLK10, TXN, SLC25A46, S100A7,
DCBLD2, CLDND1, ZNF467, NMD3, IGF2BP3, PTPN3, HNMT, ABI2, RIPK4, FXYD3, TNNT1, NHERF1, ATP6V1A, PMP22, CCL14, KRT18, PFKP, ANXA2P2, TFF1, EGR3, ATP5F1E, SLC6A14, TEX10, NCOA3, IL1RN,
IGFBP2, SELL, CARD10, PROM1, FXYD2, BTG3, CEBPB, FNBP1, CSTA, CCNG2, MAN2A1, ATOX1, RHOF, NLRP2, TPM4, SPRR1B, GSN, RGCC, H1-10, CD93, PRKCA, SLC31A2, ZNF652, PPID, COL6A2,
RAB9A, HSPB8, BIRC3, MITF, GOLM1, CARMIL1, SELE, APOLD1, GLRX, CLDN4, SNAI2, MRPL18, CFLAR, EMX2, CDC42SE1, EPCAM, MYOF, B2M, TRAM1, IFI44, GNA13, HACD3, DERA, PEA15, CX3CR1,
CASP7, LTF, PPP1R15A, LMO2, EFNA1, GJA1, MAL, HACD1, CCR7, CANX, SRGN, LSM8, MAOB, ARHGAP12, CSF1R, KRT5, VAMP7, ERP44, GASK1B, ENTPD1, SYNM, PALLD, ITM2C, RDX, WAC,
DSP, IER5, GM2A, TMPRSS4, TSPAN7, HERPUD1, LCN2, CD40, S100A2, CDKN1A, ALDH1A2, SOX17, JOSD1, ASAP1, LPAR6, PRPF4, SRP72, UQCRC2, SAT1, COL7A1, ARID4B, UBXN7, NHS, GRB14

Link: https://ncbi.nlm.nih.gov/gene/255239
